# Tolmetin_LS 180

Organism: Homo sapiens
Source: Harmonizome dataset Tahoe Therapeutics Tahoe 100M Perturbation Atlas
Set type: drug perturbation
Association: gene-drug perturbation associations by differential expression of gene following drug perturbation
Measurement: gene expression by RNA-seq

Tolmetin perturbation in LS 180 cell line (Tahoe Therapeutics)

Increased expression (100):
- PTMA (prothymosin alpha)
- HSP90AB1 (heat shock protein 90 alpha family class B member 1)
- RPL3 (ribosomal protein L3)
- MYH9 (myosin heavy chain 9)
- TMSB10 (thymosin beta 10)
- ANKRD11 (ankyrin repeat domain 11)
- HSPD1 (heat shock protein family D (Hsp60) member 1)
- TMSB4X (thymosin beta 4 X-linked)
- KDM3A (lysine demethylase 3A)
- EIF1 (eukaryotic translation initiation factor 1)
- HSPA5 (heat shock protein family A (Hsp70) member 5)
- HNRNPA2B1 (heterogeneous nuclear ribonucleoprotein A2/B1)
- RNF145 (ring finger protein 145)
- RPS12 (ribosomal protein S12)
- RPS2 (ribosomal protein S2)
- KRT8 (keratin 8)
- PPP1R15A (protein phosphatase 1 regulatory subunit 15A)
- GFPT1 (glutamine--fructose-6-phosphate transaminase 1)
- EREG (epiregulin)
- GRB10 (growth factor receptor bound protein 10)
- HNRNPA1 (heterogeneous nuclear ribonucleoprotein A1)
- RPL13A (ribosomal protein L13a)
- RPS19 (ribosomal protein S19)
- ZFAND3 (zinc finger AN1-type containing 3)
- KRT18 (keratin 18)
- RPL26 (ribosomal protein L26)
- TAF1D (TATA-box binding protein associated factor, RNA polymerase I subunit D)
- HNRNPU (heterogeneous nuclear ribonucleoprotein U)
- RPS3 (ribosomal protein S3)
- HSPA8 (heat shock protein family A (Hsp70) member 8)
- RBM39 (RNA binding motif protein 39)
- WAC (WW domain containing adaptor with coiled-coil)
- FAM13A (family with sequence similarity 13 member A)
- XPO1 (exportin 1)
- SRRM2 (serine/arginine repetitive matrix 2)
- RPL23 (ribosomal protein L23)
- EPS8 (EGFR pathway substrate 8, signaling adaptor)
- NAP1L1 (nucleosome assembly protein 1 like 1)
- MYO5B (myosin VB)
- MIER1 (MIER1 transcriptional regulator)
- RAD21 (RAD21 cohesin complex component)
- MYL6 (myosin light chain 6)
- RPL37A (ribosomal protein L37a)
- ITGB1 (integrin subunit beta 1)
- HNRNPH1 (heterogeneous nuclear ribonucleoprotein H1)
- DHX15 (DEAH-box helicase 15)
- YME1L1 (YME1 like 1 ATPase)
- NUP58 (nucleoporin 58)
- PRRC2C (proline rich coiled-coil 2C)
- OSBPL3 (oxysterol binding protein like 3)
- NAMPT (nicotinamide phosphoribosyltransferase)
- RPS15A (ribosomal protein S15a)
- RPL35A (ribosomal protein L35a)
- ARGLU1 (arginine and glutamate rich 1)
- HYOU1 (hypoxia up-regulated 1)
- KDM6A (lysine demethylase 6A)
- RAD23B (RAD23 nucleotide excision repair protein B)
- MARCHF6 (membrane associated ring-CH-type finger 6)
- PDIA6 (protein disulfide isomerase family A member 6)
- S100P (S100 calcium binding protein P)
- BCAT1 (branched chain amino acid transaminase 1)
- RPL35 (ribosomal protein L35)
- LCORL (ligand dependent nuclear receptor corepressor like)
- RPL4 (ribosomal protein L4)
- HSP90AA1 (heat shock protein 90 alpha family class A member 1)
- YWHAE (tyrosine 3-monooxygenase/tryptophan 5-monooxygenase activation protein epsilon)
- FXR1 (FMR1 autosomal homolog 1)
- SLC25A36 (solute carrier family 25 member 36)
- B2M (beta-2-microglobulin)
- SYNCRIP (synaptotagmin binding cytoplasmic RNA interacting protein)
- H2AC6 (H2A clustered histone 6)
- GARS1 (glycyl-tRNA synthetase 1)
- RPL34 (ribosomal protein L34)
- PNN (pinin, desmosome associated protein)
- SET (SET nuclear proto-oncogene)
- CALR (calreticulin)
- DYRK1A (dual specificity tyrosine phosphorylation regulated kinase 1A)
- XPOT (exportin for tRNA)
- CCNY (cyclin Y)
- HNRNPR (heterogeneous nuclear ribonucleoprotein R)
- OGT (O-linked N-acetylglucosamine (GlcNAc) transferase)
- YTHDC1 (YTH N6-methyladenosine RNA binding protein C1)
- HNRNPH3 (heterogeneous nuclear ribonucleoprotein H3)
- RPSA (ribosomal protein SA)
- COG5 (component of oligomeric golgi complex 5)
- RSRC2 (arginine and serine rich coiled-coil 2)
- CTNNB1 (catenin beta 1)
- RPL36 (ribosomal protein L36)
- EIF4A1 (eukaryotic translation initiation factor 4A1)
- H1-4 (H1.4 linker histone, cluster member)
- DHX9 (DExH-box helicase 9)
- MED13L (mediator complex subunit 13L)
- PSMD14 (proteasome 26S subunit, non-ATPase 14)
- TIAL1 (TIA1 cytotoxic granule associated RNA binding protein like 1)
- LAMB3 (laminin subunit beta 3)
- EEF1A1 (eukaryotic translation elongation factor 1 alpha 1)
- TFG (trafficking from ER to golgi regulator)
- RAB6A (RAB6A, member RAS oncogene family)
- CNOT1 (CCR4-NOT transcription complex subunit 1)
- CNOT2 (CCR4-NOT transcription complex subunit 2)

Decreased expression (100):
GAPDH, SLC12A2, CEMIP, MUC6, ANXA2, MYO1E, TRIM2, NDRG1, LDHA, ANTXR2, ATP1B1, FAT1, EZR, CADPS, MUC5AC, PTEN, LMO7, TXNIP, SERPINB1, ATXN1, PTBP3, PHLDA1, ITPR2, CD55, TNS4,
ITGA6, MBD5, PERP, FHIT, RNF43, NPSR1, GMDS, DSG2, AKAP9, ITGA2, TMTC2, KDM4C, PATJ, BTG1, CD44, SBF2, LRBA, POTEF, P4HA1, BCKDHB, TPM4, ATP5F1B, SCD, MUC13, LOC102724023,
CD46, LGR4, GPRC5A, MYO1D, NAALADL2, MED13, SH3D19, ZBTB20, ANK3, GOLGB1, KAZN, TBC1D5, LRCH1, ARHGAP26, CALB1, ESYT2, KIAA1217, FOS, CCNI, TMEM45B, PTPRR, TGFBR2, CMIP, SPON1, NEBL,
CDCP1, RHPN2, INSIG1, SMYD3, EHF, BAZ2B, ITGB4, KRT19, PRSS3, ARHGAP32, USP34, CCND1, HMGA1, FHL2, FTH1, ROCK2, SNTB1, PPARG, ABHD2, FOXO1, ATP8B1, KLF3, KLF5, FERMT1, PTCH1
